Organism: Homo sapiens
Source: Enrichr library L1000 Kinase and GPCR Perturbations
Set type: genes differentially expressed after knockdown, knockout, mutation or overexpression of the named gene
Resource: https://clue.io/

Up-regulated or higher (300):
TRPC7, GUSBP11, FARS2, VN1R1, CNKSR2, ASTE1, MCAM, PODNL1, MEOX2, LSG1, ANXA2P3, TMEM59L, SLC4A1AP, FBXO24, GPR50, USP1, TRMU, COL6A3, HTR1A, TSC22D3, RAB14, SYNGR4, DCUN1D2, ABCC9, BNIP3L,
BICD1, PKD1L1-AS1, ZNF221, KCND2, WBP11, APOC3, IL5, OR2C1, EFNA2, AAGAB, NRP1, ADM2, SLC6A7, ESR2, MTNAP1, C9orf40, RPL27, ARFGAP3, ODC1, RBM3, ZNF451, ANKRD7, BPHL, MYEF2, MBTD1,
PCSK1N, ZNF471, BZW2, TRAPPC11, SLC29A1, UGP2, MOGAT2, POMC, VPREB3, KRTAP5-9, ZMYND10, SCNM1, CLPX, DNAI4, MAST1, CCPG1, WDR25, ZKSCAN8, UBAP2L, KIAA1614, SS18L1, ZPR1P1, TPM4, ANXA11, TSPAN12,
NNAT, ATXN7L3B, CAST, ZFP2, C5AR2, MYO7B, MAT1A, CCDC177, LRRC37A3, ZC3H7B, TMBIM6, RAX, TRAPPC2L, FOXK2, AIRIM, OR3A1, ATP2B3, KRIT1, REPS1, CFAP45, MYO1A, NDUFAF3, AKR1C1, RBM7, YARS2,
DUSP21, HRH1, MTCL2, NPY2R, POM121L2, DLG3, MPPED1, CYRIB, LIG4, TNR, EPB41L4A, SRD5A3, FCGR2C, H4C4, APOC2, FAM90A1, PDZRN3, SLC6A11, UBC, FRMD8, TRIB2, SEC14L5, BRINP2, TSNAXIP1, GORASP2,
RHBDL1, CIDEA, FAM106A, PRKAG2, H4C7, PTGDR2, ZNF280B, ZDHHC11, OPN1SW, CPNE7, CA5BP1, HDAC5, PYGO1, EPCIP, CCDC40, PSTPIP2, PDAP1, SMYD2, PLCH2, SYCE1L, TOM1L2, ACSL6, CAMK4, RPL34, ITGB1BP1,
ZBTB7C, ZNF550, KCNV2, FCRL2, TIAM1, TAF2, MAGEB2, HSPA12A, GIT1, KLHDC3, SPATA1, SPON2, H2BC17, CRB1, LOC100506469, CD1A, SREBF2, NUCB2, CHST4, STAM2, ANGEL2, NECAB2, SMAD5-AS1, CLEC7A, TRIO,
CIDEB, PPAN, CD80, MRPS15, NSUN7, DTX3, HMGA1, APP, TRPC5, CD244, TIAM2, GFOD3P, CANT1, BLK, ATF5, HEXA-AS1, HNRNPH2, LRP2BP, MTMR7, FAM50B, RPS15, ADCY9, RXFP3, ORC5, ZNF672,
DAB1, E2F4, TRIM2, MYOM2, MC3R, CFAP46, ATG16L1, RAB13, CAPZB, HOXA5, P2RX6, ACAP2, MAML3, IL2, FCGR1BP, SLAMF8, IGHM, BIRC7, RPA4, ADRA1B, ENC1, SCML1, DNAH7, IFNA21, DIAPH3,
GJA9, ZNF219, SNORA21, CACNA2D3, CALML4, MMP27, ZKSCAN4, PPIA, PHGDH, GRB14, FKBP14, FRAS1, DNAJB14, ADAM15, AVPR2, BMP6, GPD1, ALOX15, VILL, CLK3, IMPA1, RPL7, RAB3GAP1, C14ORF56, NCR2,
LOC100131510, DHX32, G3BP2, VIP, FSTL4, FBXW10B, FOLH1, TAS2R10, SLC22A14, UBA52, NRXN2, GJA5, TRPC4, OR12D3, ANKLE2, IFRD1, GABBR2, DCAF4, TOGARAM1, PAXBP1, PTPRO, PI4KA, RAB27A, JPH3, REG1A,
TSN, OR11A1, CNR1, SNCG, ZSCAN12, LMAN2, GOSR2, KIAA1549L, YY2, CDH22, NOVA2, MIR600HG, MEP1A, BNIP3, HIGD1B, BYSL, ZNF335, DRC3, GMFG, EPB41, POLR2C, CCDC22, PDHX, CDC14A, LOC100507619

Down-regulated or lower (300):
SULT2B1, ZNF263, CASC3, NFKB2, FAM86B1, SKIC2, IFNA8, H2AC4, RRAS2, WDR33, SMARCA4, SOX30, AVIL, RPAP1, DNAJC13, CAB39, PSME1, POFUT1, ZNF281, MAFF, RXRB, CSN1S1, ADRB3, IQSEC2, PRRG2,
APBB2, PBOV1, MFN2, SLC6A6, TMEM132A, CBARP, PARP1, H4C6, PPEF2, ITGB8, PIAS2, SNRPB2, H2BC12, LILRA1, U2AF2, PIWIL1, FTSJ1, WFS1, UTF1, GABRG3, LCE2B, ZNF512B, KLRC4, ZNF574, LINC00837,
EMID1, MTMR8, TRAM2, HOXC13, NOL9, CAPN10, KIF25-AS1, SIRT4, S100A13, POLR3K, FLRT1, ADAM19, LAMB4, JAK3, TM2D3, MAP3K9, NOSIP, DCAKD, FOSL1, HNF4G, YIF1B, KAT8, PDPK1, WDR77, RHO,
H6PD, IQSEC3, SNX5, OBSL1, ZNF528, SLC25A22, KRT76, LRRC37BP1, DTX4, PITPNB, PLK3, ZNF629, TPBG, PUS1, SHH, PSME2, TBC1D5, MEIS3P1, CACNG4, RPS13, PTPN21, DSC1, MYOZ2, CD40LG, EIF4G1,
UPK1A, ZNF41, SCCPDH, SEZ6L, FEV, ZNF385D, ANAPC1, EHMT1, ACOX3, PHLDA1, CSRP3, TESPA1, APOA4, GAPDH, SQSTM1, AKT1, PCYT2, INTS3, HGC6.3, ANKRD40CL, POF1B, ABCF3, KRT8P12, PPY2P, CDC25A,
SLC31A1, BBC3, QRICH1, GRM7, DKK2, SGCB, OCRL, ZBTB18, ACOXL, MBD3, FN3K, PSME4, PRO2012, NAGLU, ABT1, SLC26A6, DKFZP434C153, ZNF816, P4HA2, TFAM, UBE2D2, FRMD4B, PDX1, CHRNA5, CCN6,
CDH20, EGLN1, UBXN6, ANKS1A, MS4A5, MYCT1, ATP11A, TTC1, KTN1, ANKRD2, RAB11FIP3, OPRM1, ICMT, ATP1B4, DUSP3, DUSP12, TMEM50A, SLC25A31, HSPG2, C13ORF41, HDGFL3, PIP4K2A, SNRPF, RPS6KA6, SLC10A1,
N4BP3, ROM1, MOB4, ZNF426, UPK2, PRKCA, LINC00574, SCN4A, TNFAIP2, TFIP11, OVOL1, APOBEC3F, SPTLC2, MPV17, DIAPH1, CYP2R1, MYO16, C8orf44, ADAM22, VSX1, ALG12, SEMA4F, ACTC1, CTRB2, CBX6,
CELF3, CYP2F1, EREG, SLC37A1, ALDH8A1, SLC19A4P, JPT2, TEDAR, PCBD1, CACNA1E, TIA1, ZFHX3, DDX46, ZFY, FH, ZNF197, PDIA2, DHX34, FAM182A, MYH7B, KLHL20, ITGB1, GOLIM4, DDX19A, UGGT1,
THNSL2, DUOX1, KLHDC4, CD5L, ZNF248, CUX2, ILK, NAP1L2, WRAP73, HS3ST3B1, PLA2G7, NPHP1, LIN28A, MAPK6, STAP2, A1CF, CNOT9, TACR1, RAD51B, PML, BRF1, ALDOAP2, MED20, HLA-F-AS1, VEGFC,
KPLCE, RPP25, XAB2, ARHGEF17, ZDHHC3, RPLP1, NIPSNAP1, INSR, LILRA3, MAG, ETV1, BRAF, MBTPS2, CEMIP2, DPPA4, TNFSF11, S100A3, GNA14, LIPC, LDHAL6B, KCNK7, APOL1, GNPDA1, ROBO4, ZNF415,
RARS2, CCDC144A, DST, EIF2AK2, PSMB6, RHBDF1, GSTM4, IL13, TMEM156, ECD, SBNO1, ASB8, RGS17, MRPL19, MRPS7, EFCC1, GABRR1, TM4SF5, MAPK1IP1L, MYH1, SCAMP3, MTMR10, PLK1, DNAH2, TONSL

Set: CIT knockdown 96h MCF7
